Organism: Homo sapiens
Source: CM4AI KOLF21J CRISPRi Gene Perturbation Atlas, Harmonizome

Up-regulated genes (248):
SPMIP10, HHAT, VAX2, OR10A2, TYK2, RPP30, CDON, WDR35, TMPRSS12, EMC4, RPAIN, IFNK, ASB2, SPRR2D, DRD3, CYGB, MAB21L3, CLIC5, NACA, NFAM1, EPO, SLC13A4, ANKRD53, MRPL23, FAM153A,
SP6, ARL13A, NLRP1, HSPB8, CDC42, C1QTNF7, OR3A1, FAM180A, CDCP2, PLEKHA2, ANK2, SOX2, KCNK7, PRM1, HMX1, HNRNPA1, METTL14, THPO, H1-6, GUK1, RASA4B, PCDHB10, ECHDC2, GABRR1, ZNF596,
NPIPB8, TERB1, LYPD6, MAGEF1, ATP4B, CPB2, ZDHHC20, OR52E5, PLCZ1, HDC, HHIPL2, GJA1, HAPLN2, ORM2, OR1A1, CXCL16, MBD3L3, H1-5, ABCC3, GSTT2, PHOSPHO1, SLX4, PDE1B, PSG11, TRIM7,
NMD3, ITGB6, SIGLEC5, ARRDC2, C8orf90, MUC20, TTLL6, GBX2, SPACDR, POTEI, TUBB6, OR1R1, TEX46, CAPN9, LINGO3, NYX, C10orf71, BRIX1, AOC1, CXCR6, OMG, NDUFB7, KCNRG, TBXA2R, PTPN20,
SMIM5, GH1, TRPC7, ERN2, CASS4, EEIG2, LRRC36, RAET1G, TMEM151A, CHIT1, PLGLB2, PLEKHD1, CFAP97D2, CABP7, CLEC18C, IGFN1, NAT1, FAM209B, NDUFB5, SLC7A9, CD46, ZNF467, TBC1D26, ATP6V1D, FBXL8,
GSC, NXF1, ICAM4, CAAP1, GAGE10, CD19, LY86, KCNH5, PTGS2, WFDC6, TARS2, HES2, NEUROD1, CLDN5, BMP3, WT1, KLRF1, CARD16, LIPF, TEX12, PRB2, CCDC116, FNDC1, FCMR, PARP15,
CFDP1, KRT7, RPL19, OCM, CLCF1, TMPRSS11D, KCND1, TMEM235, ENPP3, SKOR1, ATAD3B, SLC31A2, FAM133A, ADGRB3, EXTL1, TNFSF18, OPRK1, ADPRH, RAB3GAP1, ITGA8, CX3CR1, PLN, ISLR2, VCX3B, CTAGE15,
TEKT3, ODF1, SSB, ADGRD1, KLF4, PCDHA11, SLC6A3, TMOD4, PBOV1, TEX26, SUPT3H, TSKS, GGN, CD79A, TXNDC17, LGI1, NEUROG3, TRPV2, SCRG1, CPLANE2, G6PC1, HMGB1, C1orf202, NPIPA8, RDH13,
TIMP1, NWD2, ZNF519, DCUN1D1, H3C1, ZNF662, EMX2, SCRT1, MAGEA2B, SLC46A3, ALOXE3, NOVA1, PRPF38B, LAIR1, PCP4, FLI1, TMEM219, CDHR1, FSHR, DLK2, ELOA2, ADAMTS9, CYP4A22, CDK5R2, RBBP7,
MYBPC3, NDUFB4, HRG, SAMD11, DUXB, DNAJC25, LPO, YIPF4, RNF222, RALY, TSPAN1, KISS1, SEC16A, GLB1L, FOXA2, HSD3B7, ZNF713, AZGP1, UTS2, TUBB8, TMOD1, GUCY1A1, HBA1

Silenced gene: AP4M1
